Silenced gene: NAA35
Species: Homo sapiens
Database: CM4AI KOLF21J CRISPRi Gene Perturbation Atlas, Harmonizome

Up-regulated genes (259):
OTOP2, ABCA4, LARP1, HRG, ARSA, JSRP1, LCN8, TRIM29, KCNK6, C1orf105, RASSF10, SAA2, TIFAB, FCGR2A, EPHB4, P2RX7, ASB15, CLCN6, CCDC170, TCP11, LRRC61, FGF12, PRDM12, ETV5, CRYBB2,
CYP4F8, CLDN22, STYX, CD79A, AGR2, FKBP8, CNTFR, SPI1, CDC37, PLAAT2, ERICH6, ADAD2, AKAIN1, CCL2, UBE3B, SMIM32, FAM186A, GPS2, CCDC70, HOPX, ALLC, HGD, TAS1R1, ESPNL, RHOJ,
SOSTDC1, CLXN, RAX, ZNF608, TGM7, AWAT1, EXOC3L4, FAM131C, UBXN10, SPDYE11, RAB7B, SLC1A7, C9orf152, RNASE11, HCRTR1, DTHD1, GAL, CFAP65, PTTG2, VAPB, PARS2, KCNV1, P2RY13, ST8SIA4, LY6S,
ABCA9, IARS1, CD209, HTR3B, AKAP1, KPNA3, MTMR9, ARRDC5, PRKN, KLF14, REG1A, RIBC1, RNASE9, MEIKIN, GSTT2, PITX1, LGALS12, LGALS4, BIRC7, HIGD2B, KCNA2, LZTS2, DSPP, PTPN20, CYB561A3,
ADRA1A, AGPAT1, ZNF575, SLC22A13, DBH, DCC, KCNJ1, NR2E1, AREG, TMEM17, A3GALT2, RILPL2, TLX2, RAB41, KLK11, CACNA1S, LRP8, SHISA8, NUP62, TOPBP1, KAZALD1, BSX, TBC1D28, WNT8B, ORC2,
BTBD16, ZNF34, SGCA, NDP, INTS6, SULT1E1, LTA, PKIG, IL33, LRRC52, GJA3, IGIP, TSPAN1, NLRP1, HCN4, CXCL16, LRRC71, ZNF593OS, MUCL3, ROPN1B, BRDT, KIN, ESAM, ATP13A5, PIGC,
SRSF5, GPRC5A, DLK2, ELAVL4, TUBB2B, LTB, CYP17A1, SLAMF1, RBM25, EFR3B, PAPOLB, OR10AG1, DAO, ANGPTL3, CDKN2B, PTGER1, ZNF564, KHDC3L, CCL1, PGBDF, NXPE4, ZNF804A, DNASE1L1, BARX2, ODF1,
AKAP7, ENKD1, SLC10A5, CPSF1, GYS2, PATE1, CPSF4L, ZYX, TGM3, LCN2, MLH3, GUCY1A1, PFAS, TOPAZ1, RNF225, IGF2BP3, INHBB, ADAMTSL5, CCT7, ATXN7L3, PDCD6, LYVE1, KLK3, CLDN5, GATA6,
PNMA5, GYPB, LY6H, CALML6, HACD4, CFAP299, CGB7, CCDC187, CIMAP1B, ZBBX, MSANTD1, EIF4A3, CRIP1, APOH, LOC124905976, CLCA1, IZUMO1R, DMTN, NAA80, NSUN6, TTC22, NEU4, MBD3L3, NOG, PLA2G12B,
TXNDC2, TOMM70, MIER2, SEC24B, LYRM2, ACTL8, CNTF, RABGEF1, NGB, ARL14EPL, GPR50, NCR3, GPR6, ZC3H11D, ZNF180, ISM2, CLEC4D, LRRC72, TTC24, PKP1, TPGS1, PAX6, IL2RA, OR2D3, HBP1,
PLEKHS1, SYNGR4, RGR, SPATA31F3, CA9, TCEA3, RCOR1, MORC1, SLFN12L
